Organism: Homo sapiens
Source: Enrichr library LINCS L1000 Chem Pert
Set type: genes differentially expressed after treatment with a drug or compound
Resource: https://clue.io/

Up-regulated or higher (147):
NR2F6, ARL3, DBI, RFC2, ARTN, HSPA13, RGS2, CALM3, GLRA3, CGREF1, AASS, PMPCA, EI24, APOE, C2CD5, ASMTL, CAPRIN1, UBQLN2, ABAT, FNBP1, RHOV, GHITM, ERLIN1, CASKIN2, TRIM13,
CCL25, HOMER2, DDX4, TMEM258, CYP46A1, BTBD7, PMP22, ATP2A3, ITGB3, ARID4B, AMZ2, AQP1, CCR3, LOXL1, CTF1, DDX60, EDEM3, STIMATE, COQ8A, PTK2B, AKR1B1, CCNB2, HSP90B1, NREP, AP2S1,
P2RY13, FBXO24, HNRNPH2, PNLIPRP2, OLFML2B, RARB, ZC3H7B, AKAP8L, CCR9, IGHM, CD44, OGFRL1, DVL1, CEP97, CDHR1, EP300, INF2, AURKA, RITA1, LYRM1, AMPD3, PXMP2, AMT, HS3ST3A1, PODNL1,
DNAH17, DTNA, CTNS, KXD1, LAP3, MVB12B, CLN3, SPACA9, ABCA1, HADHA, WASHC3, NPBWR2, PHGDH, MNAT1, POLG2, JAG1, EXOSC5, TUBB6, ST3GAL6, MTHFD2, MELK, BNC2, HAVCR1, ITGA4, GATA3,
APOBEC3A, UTP25, ALPK1, HNRNPAB, HSPH1, TJAP1, MOG, ATXN7L1, STEAP1B, ANKRD12, KCNK7, BMP7, MBNL2, UTP14A, ERAP1, KDM4A, DOK5, BSPRY, MAP2K4, ANXA11, ZNF329, EPHB1, GYS1, HNF4G, CD81,
B3GALT1, DICER1, DENR, SH3BP5, BFSP2, UBE3B, GZMH, ADH5, AKAP9, C11ORF48, NMT1, EPS8, CHD8, ALDOB, FABP5, FBXL12, ASGR1, PKP3, ZNF586, SYNGR3, BCLAF1, UBE2C

Down-regulated or lower (46):
ADCK2 LPGAT1 NOP14-AS1 AMOT JHY PAK6 CNTNAP1 NR3C1 PSME2 PRUNE1 DNAH3 IREB2 BZW1 TANC2 ACHE LPAR2 PSMB5 MMP1 EDDM3B SMC4 EYA2 NR3C2 PWP1 BBS4 AGPAT1
SLC2A6 BAD LDAH MIIP MVP KIR3DL1 DAXX ALDH1A2 SLC27A3 GAL H2BC8 CD14 CASC3 EGFR LIMK2 BAHCC1 TALDO1 FERMT2 LMAN1 CLINT1 CUL4B

Set: CPC006 A673 6H-BRD-K68548958-20.0
